Organism: Homo sapiens
Source: Harmonizome dataset CM4AI KOLF21J CRISPRi Gene Perturbation Atlas
Set type: gene perturbation
Association: gene-gene perturbation associations by differential expression of gene A following perturbation of gene B
Measurement: gene expression by RNA-seq

Increased expression (237):
ZNF98, CELF3, TXNDC8, ADRB2, GFRA3, SLC35G5, BTLA, PKP1, HYAL1, UMOD, C8orf48, GNLY, IZUMO3, FAM180B, USH1G, SLC22A14, COL19A1, XPNPEP2, SIX3, TMPRSS11A, ENPP6, CD274, PDE6A, CARD16, OR2AG1,
ZNF560, SLC22A13, BSX, NOTUM, GUCY2D, RGPD4, PSCA, RLN3, NPIPA5, PRDM12, LGALS2, HLA-DPA1, ZNF792, AVPR2, BIRC3, SLC16A6, PLCH2, LILRB4, NEU4, SLC23A3, TGFB3, KCNRG, CA1, BRINP2, SUSD2,
ATP1A4, FPR1, CIMIP2B, LTB4R2, CAPN9, DUSP9, APOBEC3G, MYZAP, TMEM40, MYPN, ARMC5, DOK7, GPR37L1, BGN, SQOR, ANGPTL8, LY6S, SPDYE8, CSP2, IHO1, UBE2L5, MEIOSIN, TEX13C, ELOA2, MPIG6B,
TMEM121B, CSF2, PABPC1L2A, STARD6, C10orf67, MEOX2, VSX2, TEX101, IRF7, GDA, PCDHA2, IZUMO4, RS1, RGS9BP, CYP3A4, TLR4, ADGRG1, SAA4, GLIPR1L2, GSC, PIWIL1, KCNT1, C1QTNF7, C1QL2, CFAP45,
ADAR, PDE1B, FPR2, PSKH2, GFI1B, EBF2, HLA-DOB, APOB, ITGB7, SLC17A8, EPHA5, TAF7L, SMIM17, BATF2, DMRT3, LPAR5, C5AR2, VAV1, GCM1, OTOP2, TMEM86A, PTPN22, CCL27, ASTL, HSD17B1,
MAB21L3, GOLGA6B, IL21R, TIGD3, FIBIN, RTBDN, ODF4, OR2F1, FAM135B, AQP7, LCNL1, KLK6, OXGR1, RAD21L1, IGFBP7, NIM1K, CD8A, C14orf180, GPR17, OTP, OR14A2, DKK2, SEZ6L, CLEC2A, LKAAEAR1,
OR6B1, HIGD1C, EOMES, SMCO1, TEX29, STAP1, STEAP4, IL18R1, ITIH6, MMP12, MMP10, A1CF, CLCNKA, FOXP3, EFCC1, LDLRAD2, ISX, DAPL1, SNTN, SPDYE2B, TRIM7, MAPK8IP1, CROCC, SPSB2, C1QTNF12,
PCDHGA11, SPRR2F, OLFM3, LRRC66, ZCCHC24, DNAJC15, PPP3CB, INPP5K, BICC1, ZNF626, BLTP1, ZC3H12C, UGDH, SYNGR1, ADGRV1, DNAJC13, SALL4, EXOC6, MAN2B2, RPAP1, C6orf89, PI4K2A, NSUN7, EXT1, IRF5,
UPB1, CTSF, LY6G6C, CPHXL, ZSCAN22, RILPL1, PTGR3, MAGEB17, MCRIP1, ACOT9, DYDC1, CFAP141, CXXC4, CALN1, NR1H3, PKMYT1, RBCK1, EPM2AIP1, MBOAT1, SIGMAR1, HS6ST2, RADX, ZNF317, ARHGEF40, SHLD1,
QPRT, KIAA1143, GLB1, ADGRL2, ANKFY1, TBC1D8, RRAS2, ORC4, AGO1, CYLD, GK5, NPR2

Decreased expression (105):
LANCL3, CCDC158, ANKLE1, UPK3A, COL7A1, LOC124904542, OR2A7, EFHB, BTNL8, MRPL41, MFSD6L, OR2AG2, SPTSSA, GRIN2C, USP50, SULT1C4, MKX, CRYL1, KCNJ4, PSMC1, IRF4, POLR2J2, EBF3, CYP2C8, CDH26,
CNR1, PSMB9, HEY1, ZNF223, RAD9B, TERB1, MXRA5, ATP10B, GZMM, CDH15, PP2D1, TUBA4B, EML3, RPL14, TBC1D8B, MAPKAPK3, SH3BGRL, FERMT3, RBP1, CACNB3, MEP1B, TMX2, RPL29, MELK, TESK1,
AK3, C2CD4C, LETM2, PSMD7, RPE, SLC9B2, AP4B1, RHBG, RPS20, RRP8, COQ3, IQSEC1, LY6G5B, MRPL57, LSM14A, SUCLG2, ITGAE, ROGDI, UNC119B, SLC16A7, CRYGS, STAC3, TGIF2, UBA3, NRARP,
SHTN1, HDAC9, ADCY7, PIN1, RUFY1, EIF4A2, ACTR1A, SCML2, KCNK10, AR, COL4A6, RNF126, ATE1, NFATC2, FAM234B, TLCD3B, CFAP91, RAPGEF4, ME3, NSRP1, RPL36AL, PKNOX1, IGF2BP1, ACOT8, TRIM14,
CNTRL, AHSA1, SGSM3, UBQLN1, GTF2H2

Gene list: MSRB1
methionine sulfoxide reductase B1. This gene encodes a selenoprotein, which contains a selenocysteine (Sec) residue at its active site. The selenocysteine is encoded by the UGA codon that normally signals translation termination. The 3' UTR of selenoprotein genes have a common stem-loop structure, the sec insertion sequence (SECIS), that is necessary for the recognition of UGA as a Sec codon rather than as a stop signal. This protein belongs to the methionine sulfoxide reductase (Msr) protein family which includes repair enzymes that reduce oxidized methionine residues in proteins. The protein encoded by this gene is expressed in a variety of adult and fetal tissues and localizes to the cell nucleus and cytosol. [provided by RefSeq, Mar 2012] (NCBI Entrez Gene Database, 51734)
